Norethindrone-0.08 mg/kg in Corn Oil-Rat-Liver-5d
Rattus norvegicus, Enrichr library DrugMatrix

Set type: genes differentially expressed in rat or human cells and tissues after a compound
Resource: https://ntp.niehs.nih.gov/drugmatrix/

Up-regulated or higher (294):
Lamtor2, Rpsa, Rps20, Rpl32, Sec11a, Selenoh, Tarbp2, Sparc, Grhpr, Echdc2, Fahd2a, Serpina10, Stradb, Gstm1, Gsta3, Stmn1, Park7, Ndufb7, Serpina3n, Tmed10, Vdac3, Sult1c2a, Upb1, Aldh6a1, Ugt2b15, Amfr,
Adhfe1, Akr1c14, Cox7a2l, Commd8, Cyp2c6, Aif1, Spop, Erlec1, Rbis, Isca2, Sec11c, Pfdn5, Hmgn1, Trnt1, Abcb11, Nrep, Lipc, Amacr, Timm8a1, Pgcka1, Tgoln2, Pcca, Luc7l2, Oaf, Alb,
Mrps30, Abhd2, LOC685548, Ivd, Xirp1, Mtarc2, Idi1, Nnt, Bri3, Spon2, Xylb, Rbm39, Lcat, Tusc3, C3, Rida, LOC690768, Atp5f1c, Ilk, Wfdc2, Ndufa5, Rnls, Taldo1, Pbld1, Sod1,
CES5, Hexa, Wsb2, Rnase4, Rps17, Decr1, Rps6, Aldh3a2, Mrpl41, Ppcs, Yrdc, Eef1g, Havcr1, Glod4, Mrps5, Rpl35a, Lgals8, Etfb, Ltap1, Pitpnb, Vtn, Cp, Ftcd, Churc1, Apoa2,
Osgin1, Lamp1, Psmb4, Fetub, Ndufb11, Aadat, Asgr1, Acsl4, S100g, Smpdl3a, Gch1, RT1-Da, Cd74, Hsbp1, Eif2s2, Sult1e1, Glyatl2, Scp2, Ccng1, Cd302, Comt, Tmed9, Rai14, Psmb9, Emc3,
Hnrnpm, Hdip1, Rpl39, Btf3, Osbpl9, Cstb, Fbxw5, Prdx4, Eci3, Rps5, Dusp11, Aox1, Acat1, Fth1, Fyttd1, Serf2, Selenof, Auh, Fam162a, Rbm25l1, Mrpl53, Vps51, Mat1a, Cdo1, Pacc1,
Immt, Prkd3, Clpx, Mrps7, Ephx2, Psma2, Gnpnat1, Ankrd13c, Uqcrc2, Urah, Acadl, Sdc2, Ang, Capn15, Gsta2, Ndufa3, Rps11, Manf, C1qa, Rpl23, Mat2b, Tm9sf2, Polg, Cdc50a, Mgat4b,
Ndufs2, Atp6v1a, Mpc1, Wdr11, Clta, Tram1, Fabp1, Sdf4, Agxt2, Cr1l, Cyp1a2, Atp5mf, Hnrnpk, Apoa1, Shmt2, Pgap6, Perp, Nsa2, Cisd1, C1s, Chchd3, C2, Pah, Atp5mc3, Hsd17b2,
SULT1C1, Tprg1l, Akap4, Uqcrh, Erlin1, Commd5, Tbca, Hsd17b10, Klkb1, Cdv3l1, Sap18, Rps19, Fgb, Ndufb5, Mbl1, Tspan12, Lmbrd1, Spp2, Naxd, Bckdhb, Cox7b, Icam1, Atp5f1a, Acad8, Os9,
Dph3, Psme2, Psma4, Srek1ip1, Zfand6, Olig1, Mgst1, Itih3, Map2k5, Nme2, Rps8, Rrp7a, Cnn3, Ccl6, Ran, Tmem183a, Washc3, Stard10, Rnaset2, Fabp7, Mgmt, Vrk3, Rpl29, HSD3B, As3mt,
Pgrmc1, Gc, Aifm1, Katnbl1, Kcna2, C5h1orf50, Rab6a, Ugp2, Gchfr, Snrpel1, Paics, Ephx1, Asic3, Slc40a1, Rnf130, Pmpca, Pxmp2, Ccl22, Pon2, B3gnt7, Ghdc, Hmgb1, Pabir1, Rpl10, Slc25a30,
Tacr1, Gne, Atp5pb, Txn1, F10, Tmem150a, Eef1b2, Kmt2b, Vps33b, Eif3h, Ces1c, Adra2b, Ndfip1, Myd88, Nipsnap3a, Aadac, Ndufv2, Chpt1

Down-regulated or lower (306):
Pck1, Chst10, Manbal, Acaa1b, Ces1e, Atp1b1, Mrps23, Eif5, Smpd1, Plaat3, Inhbe, Cyp3a18, Pecr, Rcl1, Prlr, Alad, Lamtor1, Serpina3c, Pdia4, Bsg, Eef2, Clu, Mlycd, Ahcy, Copz1,
Azgp1, Ctbp1, Prodh2, Slc22a18, Tars1, Adipor2, Trim28, Gk, Pfdn1, Psmd3, Hacl1, Cideb, Polg2, Serpina3m, Slc25a3, Atf3, Hmg20b, Clcn1, Plk2, Avpr1a, P4hb, Cxcl12, Psmd2, Prph, Tmem256,
Selenop, Tpt1, Minpp1, Arap1, Trappc2l, Igfbp3, Maob, Dram2, Mtor, C9, Hoga1, Msmo1, Slc25a20, Ebp, Ethe1, Prdx1, Atp5mc2, Kynu, Dnase1l3, Slc38a3, Selenbp1, Pts, Ldha, Ppa1, Nop9,
Myh9, Cox5a, Acly, Micos10, Fbxo7, Tmem126a, Fads1, RGD1565157, LOC120101643, Crot, Insig2, Slc38a2, Hadh, Khk, Tmem97, Igfbp2, Csad, Msrb1, Dhtkd1, UGT1A6, Acox1, Copa, Cyp2f4, Apcs, Lrp1,
Pyroxd2, Mtarc1, Crem, Copb2, Csrp1, Tubb4b, Popdc2, Babam2, Cpb2, Pigr, Tmem14c, Acy1, Acsl1, Cyp2e1, Timm10, Hmga2, Gclc, Ehhadh, Pklr, Usf2, Pdia3, Tsku, Ddx1, Esd, Serp1,
Wbp2, Hacd2, Degs1, Slc25a25, Swi5, Akr1a1, Uso1, Serpind1, Hsd17b6, Ppp1r3c, Ccdc47, Tat, Pnrc1, Adora3, Ammecr1l, Pon1, Abcc6, Rcbtb2, Smim14, Hspa5, Baat, Gstt3, Rad23b, Ctdsp1, Cyp2a2,
Dpys, Tst, Selenow, Tmem176a, Ppif, Pccb, Pgk1, Samm50, Orm1, Haao, Hp, Srsf11, Apoc1, Stac3, Pgls, Abhd14b, Psmd5, G6pc1, Proc, Tmem53, Anpep, Srsf5, Mogs, Psmg1, Sigmar1,
Adi1, Ctsc, Stmp1, Sae1, Pdia5, Sf3b2, Plg, Slc27a2, Snx3, Cfi, Klf9, Dcxr, Secisbp2l, Rps15, Ca3, Gadd45a, Cd63, Notch2, Stat2, Bmal1, Canx, Adh1c, Phlda3, Serping1, Fmo5,
Sc5d, Cyp3a23-3a1, Fasn, Gnmt, LOC302085, Slco2b1, Slc37a4, Pttg1ip, Hspe1, Banf1, Mfsd2a, Napa, S100a9, Csde1, Hprt1, Glod5, C18h18orf32, Oas1k, Sdhb, Gjb1, Psmb7, Rpl12, Sumo3, Gamt, Psma1,
Abi1, Nlgn2, Papss2, C5l1, Hspa8, Anp32e, Acta2, Btg2, Ier2, Psmc4, Pgam1, Litaf, Masp2, Cldn3, Atp5f1d, Larp4b, Sert1, Cpt1a, Kdelr1, Adamts1, Tfrc, Helz2, Ssx2ip, Slc22a7, Gck,
Rpl6, Cyp2c22, Sephs2, Phb2, Cyb5a, Clk4, Slc16a1, Pxmp4, Agpat2, Nsdhl, Dgat2, Nr1h4, Enc1, Retsat, Rarres2, Hpn, Cpq, Acp2, Cbs, Coa5, Gbe1, Cxcl1, Usp3, Sds, Nploc4,
Cebpa, Pmvk, Hao2, Nherf1, Znrf1, Abcc2, Akr1d1, C4bpa, Cyp7a1, Creg1, Cd14, LOC100125365, Prg2, Hal, Fbp1, Fcna, Cth, Zfp36, Usp5, Tcp1, Rack1, Plpp3, Ibsp, Depp1, Ugdh,
RGD1564906, Ndufb8, Me1, Zfp354a, Mrpl14, Atp5mc1
